epitiostanol
Homo sapiens, DSigDB

Evidence: expression signature from Connectivity Map microarrays

Up in HL60 cells (1):
- ABCA1 (ATP binding cassette subfamily A member 1)

Up in MCF7 cells (3):
- MYBL1 (MYB proto-oncogene like 1)
- PTGES (prostaglandin E synthase)
- EGR3 (early growth response 3)

Down in PC3 cells (1):
CYP1B1

Up in PC3 cells (9):
- IFI44L (interferon induced protein 44 like)
- MX1 (MX dynamin like GTPase 1)
- IFI44 (interferon induced protein 44)
- TWF1 (twinfilin actin binding protein 1)
- PALMD (palmdelphin)
- IFITM1 (interferon induced transmembrane protein 1)
- IFI6 (interferon alpha inducible protein 6)
- TFPI (tissue factor pathway inhibitor)
- IFIT1 (interferon induced protein with tetratricopeptide repeats 1)
